Gene set: BRD-K09416995_-666_MCF7_24.0_h_10.0_um
Species: Homo sapiens
Database: Harmonizome dataset LINCS L1000 CMAP Signatures of Differentially Expressed Genes for Small Molecules
Set type: small molecule perturbation
Association: gene-small molecule associations by differential expression of gene following small molecule perturbation
Measurement: gene expression by L1000 assay

Increased expression (33):
- 1060P11.3
- ADGRG6 (adhesion G protein-coupled receptor G6)
- AGR2 (anterior gradient 2, protein disulphide isomerase family member)
- ALDOC (aldolase, fructose-bisphosphate C)
- ALOX5 (arachidonate 5-lipoxygenase)
- ATP6V1D (ATPase H+ transporting V1 subunit D)
- CCNA1 (cyclin A1)
- CRABP2 (cellular retinoic acid binding protein 2)
- CRIP1 (cysteine rich protein 1)
- DDIT4 (DNA damage inducible transcript 4)
- DHCR24 (24-dehydrocholesterol reductase)
- DYNLT3 (dynein light chain Tctex-type 3)
- ENO2 (enolase 2)
- ESR1 (estrogen receptor 1)
- FASN (fatty acid synthase)
- GREB1 (growth regulating estrogen receptor binding 1)
- H2BC21 (H2B clustered histone 21)
- HEPH (hephaestin)
- HMGCR (3-hydroxy-3-methylglutaryl-CoA reductase)
- HMGCS1 (3-hydroxy-3-methylglutaryl-CoA synthase 1)
- IER3 (immediate early response 3)
- INSIG1 (insulin induced gene 1)
- KLK6 (kallikrein related peptidase 6)
- LDLR (low density lipoprotein receptor)
- MYRF (myelin regulatory factor)
- PLAAT3 (phospholipase A and acyltransferase 3)
- SCD (stearoyl-CoA desaturase)
- SQLE (squalene epoxidase)
- TBC1D9 (TBC1 domain family member 9)
- TPPP3 (tubulin polymerization promoting protein family member 3)
- TST (thiosulfate sulfurtransferase)
- UCP2 (uncoupling protein 2)
- VAMP1 (vesicle associated membrane protein 1)

Decreased expression (5):
CADM1, CDK6, FBN2, HSPA8, POSTN
